CPC014 MCF7 24H-r2146-10.0
Homo sapiens, Enrichr library LINCS L1000 Chem Pert

Set type: genes differentially expressed after treatment with a drug or compound
Resource: https://clue.io/

Up-regulated or higher (133):
- AAK1 (AP2 associated kinase 1)
- AASS (aminoadipate-semialdehyde synthase)
- ABCA1 (ATP binding cassette subfamily A member 1)
- ABL1 (ABL proto-oncogene 1, non-receptor tyrosine kinase)
- ACOX1 (acyl-CoA oxidase 1)
- AKIRIN2-AS1
- AKR1A1 (aldo-keto reductase family 1 member A1)
- ALDOB (aldolase, fructose-bisphosphate B)
- AMOT (angiomotin)
- AMT (aminomethyltransferase)
- AMZ2 (archaelysin family metallopeptidase 2)
- ANKRA2 (ankyrin repeat family A member 2)
- ANKRD12 (ankyrin repeat domain 12)
- ANKRD17 (ankyrin repeat domain 17)
- ANXA2P1 (annexin A2 pseudogene 1)
- APMAP (adipocyte plasma membrane associated protein)
- ARF6 (ARF GTPase 6)
- ARHGAP19 (Rho GTPase activating protein 19)
- ASB4 (ankyrin repeat and SOCS box containing 4)
- ATP13A1 (ATPase 13A1)
- BATF (basic leucine zipper ATF-like transcription factor)
- BIK (BCL2 interacting killer)
- BNC2 (basonuclin zinc finger protein 2)
- BSPRY (B-box and SPRY domain containing)
- C5 (complement C5)
- C6orf62 (chromosome 6 open reading frame 62)
- CA6 (carbonic anhydrase 6)
- CACNA2D2 (calcium voltage-gated channel auxiliary subunit alpha2delta 2)
- CAPG (capping actin protein, gelsolin like)
- CAPZA2 (capping actin protein of muscle Z-line subunit alpha 2)
- CBFA2T3 (CBFA2/RUNX1 partner transcriptional co-repressor 3)
- CCND3 (cyclin D3)
- CCR3 (C-C motif chemokine receptor 3)
- CD81 (CD81 molecule)
- CDC14A (cell division cycle 14A)
- CDH15 (cadherin 15)
- CDHR1 (cadherin related family member 1)
- CEP68 (centrosomal protein 68)
- CFH (complement factor H)
- CLN3 (CLN3 lysosomal/endosomal transmembrane protein, battenin)
- CLU (clusterin)
- CNTN1 (contactin 1)
- COCH (cochlin)
- CRABP1 (cellular retinoic acid binding protein 1)
- CRISP1 (cysteine rich secretory protein 1)
- CTBP1 (C-terminal binding protein 1)
- CXCL10 (C-X-C motif chemokine ligand 10)
- DDX4 (DEAD-box helicase 4)
- DICER1 (dicer 1, ribonuclease III)
- DKFZP434A062 (uncharacterized LOC26102)
- DLGAP4 (DLG associated protein 4)
- DSG2 (desmoglein 2)
- DTL (denticleless E3 ubiquitin protein ligase adapter)
- DTNA (dystrobrevin alpha)
- EDEM3 (ER degradation enhancing alpha-mannosidase like protein 3)
- EEF1A2 (eukaryotic translation elongation factor 1 alpha 2)
- EGFR (epidermal growth factor receptor)
- ELAC2 (elaC ribonuclease Z 2)
- ELAVL1 (ELAV like RNA binding protein 1)
- ENDOU (endonuclease, poly(U) specific)
- ENSA (endosulfine alpha)
- EP300 (EP300 lysine acetyltransferase)
- EPHA3 (EPH receptor A3)
- EPS8 (EGFR pathway substrate 8, signaling adaptor)
- ERGIC3 (ERGIC and golgi 3)
- ERLIN1 (ER lipid raft associated 1)
- ETV2 (ETS variant transcription factor 2)
- FAM234B (family with sequence similarity 234 member B)
- FBXL6 (F-box and leucine rich repeat protein 6)
- FBXO24 (F-box protein 24)
- GCAT (glycine C-acetyltransferase)
- GCFC2 (GC-rich sequence DNA-binding factor 2)
- GGA2 (golgi associated, gamma adaptin ear containing, ARF binding protein 2)
- GHR (growth hormone receptor)
- GNAZ (G protein subunit alpha z)
- GNL3LP1 (G protein nucleolar 3 like pseudogene 1)
- GOLGB1 (golgin B1)
- GRM1 (glutamate metabotropic receptor 1)
- GUCA1B (guanylate cyclase activator 1B)
- HAVCR1 (hepatitis A virus cellular receptor 1)
- HRG (histidine rich glycoprotein)
- HSF4 (heat shock transcription factor 4)
- HSPH1 (heat shock protein family H (Hsp110) member 1)
- IFT122 (intraflagellar transport 122)
- IGHM (immunoglobulin heavy constant mu)
- IQGAP1 (IQ motif containing GTPase activating protein 1)
- ITGB3 (integrin subunit beta 3)
- KAT7 (lysine acetyltransferase 7)
- KCNN1 (potassium calcium-activated channel subfamily N member 1)
- KHDRBS3 (KH RNA binding domain containing, signal transduction associated 3)
- KLHL26 (kelch like family member 26)
- LAMA1 (laminin subunit alpha 1)
- LAMA3 (laminin subunit alpha 3)
- LOXL1 (lysyl oxidase like 1)
- LYRM1 (LYR motif containing 1)
- MAU2 (MAU2 sister chromatid cohesion factor)
- MELK (maternal embryonic leucine zipper kinase)
- MIA2 (MIA SH3 domain ER export factor 2)
- MPIG6B (megakaryocyte and platelet inhibitory receptor G6b)
- MVB12B (multivesicular body subunit 12B)
- MYLK (myosin light chain kinase)
- NAXD (NAD(P)HX dehydratase)
- NPBWR2 (neuropeptides B and W receptor 2)
- NPY (neuropeptide Y)
- NR2F6 (nuclear receptor subfamily 2 group F member 6)
- NREP (neuronal regeneration related protein)
- NRL (neural retina leucine zipper)
- PDGFRA (platelet derived growth factor receptor alpha)
- PKP3 (plakophilin 3)
- PMP22 (peripheral myelin protein 22)
- PNMA2 (PNMA family member 2)
- PRC1 (protein regulator of cytokinesis 1)
- PRKAG2 (protein kinase AMP-activated non-catalytic subunit gamma 2)
- PRY (PTPN13 like Y-linked)
- PTGES (prostaglandin E synthase)
- PTK2B (protein tyrosine kinase 2 beta)
- PTN (pleiotrophin)
- SH3BP5 (SH3 domain binding protein 5)
- SLC35A1 (solute carrier family 35 member A1)
- SMC1A (structural maintenance of chromosomes 1A)
- SPACA9 (sperm acrosome associated 9)
- ST3GAL6 (ST3 beta-galactoside alpha-2,3-sialyltransferase 6)
- STIMATE (STIM activating enhancer)
- SYNGR3 (synaptogyrin 3)
- TANK (TRAF family member associated NFKB activator)
- TBC1D1 (TBC1 domain family member 1)
- TLCD3A (TLC domain containing 3A)
- UBQLN2 (ubiquilin 2)
- VCAM1 (vascular cell adhesion molecule 1)
- VWA7 (von Willebrand factor A domain containing 7)
- WASHC3 (WASH complex subunit 3)
- ZWINT (ZW10 interacting kinetochore protein)
- ZXDB (zinc finger X-linked duplicated B)

Down-regulated or lower (144):
- AASDHPPT (aminoadipate-semialdehyde dehydrogenase-phosphopantetheinyl transferase)
- ABCC6 (ATP binding cassette subfamily C member 6)
- ABHD2 (abhydrolase domain containing 2, acylglycerol lipase)
- ACTB (actin beta)
- ACTR5 (actin related protein 5)
- ADAM5 (ADAM metallopeptidase domain 5 (pseudogene))
- AKTIP (AKT interacting protein)
- ALAD (aminolevulinate dehydratase)
- ALDH3B1 (aldehyde dehydrogenase 3 family member B1)
- AMD1 (adenosylmethionine decarboxylase 1)
- ANAPC5 (anaphase promoting complex subunit 5)
- ANK1 (ankyrin 1)
- ANKHD1 (ankyrin repeat and KH domain containing 1)
- ANKRD13C-DT (ANKRD13C divergent transcript)
- ANKRD2 (ankyrin repeat domain 2)
- ANXA2P3 (annexin A2 pseudogene 3)
- APAF1 (apoptotic peptidase activating factor 1)
- ARF1 (ARF GTPase 1)
- ARHGAP35 (Rho GTPase activating protein 35)
- ARHGDIB (Rho GDP dissociation inhibitor beta)
- ARL6IP4 (ARF like GTPase 6 interacting protein 4)
- ARSB (arylsulfatase B)
- ASB1 (ankyrin repeat and SOCS box containing 1)
- ASMT (acetylserotonin O-methyltransferase)
- ASS1 (argininosuccinate synthase 1)
- ASTN1 (astrotactin 1)
- ATN1 (atrophin 1)
- ATP2A3 (ATPase sarcoplasmic/endoplasmic reticulum Ca2+ transporting 3)
- ATP6V1D (ATPase H+ transporting V1 subunit D)
- B4GALT7 (beta-1,4-galactosyltransferase 7)
- BAD (BCL2 associated agonist of cell death)
- BCKDHB (branched chain keto acid dehydrogenase E1 subunit beta)
- BCL6 (BCL6 transcription repressor)
- BMAL1 (basic helix-loop-helix ARNT like 1)
- BTN3A1 (butyrophilin subfamily 3 member A1)
- C2 (complement C2)
- C2CD2 (C2 calcium dependent domain containing 2)
- CABIN1 (calcineurin binding protein 1)
- CAPN2 (calpain 2)
- CAPN3 (calpain 3)
- CAPNS1 (calpain small subunit 1)
- CAPZB (capping actin protein of muscle Z-line subunit beta)
- CASP10 (caspase 10)
- CASP2 (caspase 2)
- CBLB (Cbl proto-oncogene B)
- CCDC15 (coiled-coil domain containing 15)
- CCDC30 (coiled-coil domain containing 30)
- CCR10 (C-C motif chemokine receptor 10)
- CCR4 (C-C motif chemokine receptor 4)
- CD164 (CD164 molecule)
- CD47 (CD47 molecule)
- CD7 (CD7 molecule)
- CD84 (CD84 molecule)
- CD86 (CD86 molecule)
- CDC14A (cell division cycle 14A)
- CDC25A (cell division cycle 25A)
- CDH18 (cadherin 18)
- CDHR5 (cadherin related family member 5)
- CDK9 (cyclin dependent kinase 9)
- CDKL5 (cyclin dependent kinase like 5)
- CES3 (carboxylesterase 3)
- CHKB (choline kinase beta)
- CIB2 (calcium and integrin binding family member 2)
- CMPK1 (cytidine/uridine monophosphate kinase 1)
- COA1 (cytochrome c oxidase assembly factor 1)
- CPNE3 (copine 3)
- CPSF7 (cleavage and polyadenylation specific factor 7)
- CSTF1 (cleavage stimulation factor subunit 1)
- DAXX (death domain associated protein)
- DEGS1 (delta 4-desaturase, sphingolipid 1)
- DENND3 (DENN domain containing 3)
- DHX9 (DExH-box helicase 9)
- DICER1 (dicer 1, ribonuclease III)
- DNAJC4 (DnaJ heat shock protein family (Hsp40) member C4)
- DNPH1 (2'-deoxynucleoside 5'-phosphate N-hydrolase 1)
- DOCK9 (dedicator of cytokinesis 9)
- DUSP3 (dual specificity phosphatase 3)
- EFCAB14 (EF-hand calcium binding domain 14)
- EGFR (epidermal growth factor receptor)
- ELAVL1 (ELAV like RNA binding protein 1)
- EMC9 (ER membrane protein complex subunit 9)
- EPB41L1 (erythrocyte membrane protein band 4.1 like 1)
- ETF1 (eukaryotic translation termination factor 1)
- FAM120A (family with sequence similarity 120 member A)
- FAM149A (family with sequence similarity 149 member A)
- FAM162A (family with sequence similarity 162 member A)
- FBRS (fibrosin)
- FER1L4 (fer-1 like family member 4 (pseudogene))
- FEV (FEV transcription factor, ETS family member)
- FGF14 (fibroblast growth factor 14)
- FGFR1 (fibroblast growth factor receptor 1)
- GARS1 (glycyl-tRNA synthetase 1)
- GFI1B (growth factor independent 1B transcriptional repressor)
- GIPC1 (GIPC PDZ domain containing family member 1)
- GPATCH3 (G-patch domain containing 3)
- GPR161 (G protein-coupled receptor 161)
- GPR37L1 (G protein-coupled receptor 37 like 1)
- GRK3 (G protein-coupled receptor kinase 3)
- H3-3B (H3.3 histone B)
- HAMP (hepcidin antimicrobial peptide)
- HNRNPL (heterogeneous nuclear ribonucleoprotein L)
- IHH (Indian hedgehog signaling molecule)
- IL1R1 (interleukin 1 receptor type 1)
- IMPDH1 (inosine monophosphate dehydrogenase 1)
- JADE2 (jade family PHD finger 2)
- KCND2 (potassium voltage-gated channel subfamily D member 2)
- KIFBP (kinesin family binding protein)
- LAGE3 (L antigen family member 3)
- LBR (lamin B receptor)
- LSR (lipolysis stimulated lipoprotein receptor)
- MIF (macrophage migration inhibitory factor)
- MNAT1 (MNAT1 component of CDK activating kinase)
- MTCL1 (microtubule crosslinking factor 1)
- MYL9 (myosin light chain 9)
- NRAS (NRAS proto-oncogene, GTPase)
- OXCT1 (3-oxoacid CoA-transferase 1)
- PLXND1 (plexin D1)
- PRB1 (proline rich protein BstNI subfamily 1)
- PSME2 (proteasome activator subunit 2)
- SACK1E (scaffolding CK1 anchoring protein E)
- SLC45A2 (solute carrier family 45 member 2)
- SLF2 (SMC5/6 complex localization factor 2)
- SMYD3 (SET and MYND domain containing 3)
- STAT5B (signal transducer and activator of transcription 5B)
- TACC2 (transforming acidic coiled-coil containing protein 2)
- TFDP1 (transcription factor Dp-1)
- TGFBR2 (transforming growth factor beta receptor 2)
- TIMM17B (translocase of inner mitochondrial membrane 17B)
- TLE1 (TLE family member 1, transcriptional corepressor)
- TMCO1 (transmembrane and coiled-coil domains 1)
- TOX4 (TOX high mobility group box family member 4)
- TPD52L2 (TPD52 like 2)
- TRAM2 (translocation associated membrane protein 2)
- TRAPPC6A (trafficking protein particle complex subunit 6A)
- TSPAN4 (tetraspanin 4)
- TXNL4B (thioredoxin like 4B)
- UFM1 (ubiquitin fold modifier 1)
- WDR83OS (WD repeat domain 83 opposite strand)
- ZNF232 (zinc finger protein 232)
- ZNHIT3 (zinc finger HIT-type containing 3)
- ZSCAN12 (zinc finger and SCAN domain containing 12)
- ZSCAN16 (zinc finger and SCAN domain containing 16)
- ZYX (zyxin)
- ZZEF1 (zinc finger ZZ-type and EF-hand domain containing 1)
